Organism: Homo sapiens
Source: Enrichr library LINCS L1000 Chem Pert Consensus Sigs
Set type: genes differentially expressed after treatment with a drug or compound
Resource: https://maayanlab.cloud/sigcom-lincs/#/Download

Up-regulated or higher (247):
PTN, EHD3, RAB20, OLFM1, ATP1A1, MFAP4, LTA, PTRH2, TRIM13, PPP1R13B, STRN4, MREG, NCKAP1, ITGA8, PLLP, MGLL, GPR17, FOSL2, MET, MAGEA12, GALNT14, TACSTD2, BASP1, PELO, GTPBP4,
ALDH3A1, ETF1, PARD3, PCCB, BCHE, GSDME, LAMC2, INAVA, MMP2, MRPS2, S100A8, CCND2, HSPA14, EPN2, SUSD4, NR4A2, COL4A3, PIP4K2A, GALNT11, PFKP, PPIF, LAMB1, CD40, HLF, MLLT11,
SLC5A6, CDC42BPA, NELL2, NAMPT, CCNB2, KCNK3, LYPD3, TPSAB1, KCNJ16, CAMKK2, DHRS11, CD55, TRAPPC3, APOC1, DESI2, THAP12, BHLHE41, MSMB, CES1, LUM, PLA2G4A, ZNHIT6, MLPH, TIMP3, CTSC,
ACO1, PRKCA, CHKA, TPSB2, ITGAE, MMP16, NOP16, LTF, RND3, SIRPA, AHR, BZW2, PLTP, BMS1, LAMA3, OXTR, G0S2, SLC25A46, DUOX2, NXN, SERPINA1, SFTPA2, GPRC5A, NEBL, MRPS30,
HEATR1, ITM2A, UBE2E1, HYAL2, RCOR1, MGA, NFKBIA, GRWD1, MRPL24, LSAMP, PLIN2, LAMB3, SLCO4A1, RBM34, SASH3, FGG, IPO13, SUPV3L1, SLC1A1, PDZD2, SLC39A8, CDR2L, PTOV1, PTPN6, CYP4B1,
CTSE, ABCE1, ACSL1, ZBED4, SHANK2, ITGA3, CHD8, ABCC3, ISOC2, SFTPC, HNRNPUL1, FLRT3, JAKMIP2, GGA3, MEIS2, STAB1, EXT1, CDH19, RGS13, CLIC5, HOPX, FCER2, ADH1B, TAGLN2, TFB2M,
HK2, SPOCK2, SUPT5H, SFTPB, NFKBIE, IDI1, PFDN2, NUP62, SPRED2, NMU, UBE3C, ESRP2, TGM2, GEMIN4, PMM2, ALCAM, ZFP36L1, MSLN, FEN1, HS3ST1, PAFAH1B1, TMEM176B, NFATC3, RHOF, AURKB,
VSIG4, PLXND1, PEA15, S100A11, COG2, C4BPA, ZNF22, ZNF185, KPNA2, CA9, CPB1, PDGFC, NSDHL, TIMM9, ENO2, HMG20B, TFAM, F3, TRAPPC4, CTDNEP1, MRPS12, SOX11, CPA3, TCIM, SMURF2,
HTR3A, SHB, BCL2A1, SRD5A1, TMEM158, GPX3, SFTPD, MKNK2, C1QB, CCDC86, LCP1, CEBPZ, EGR2, SDC1, RPS17, TMEM176A, NCKAP1L, GNAS, MAGEA6, TUBA3D, CD1E, PLAUR, LYPD1, TMEM100, PLEKHM1,
CR2, ABHD6, NUP85, ARNT2, PDE4A, ALOX5AP, RRP1B, DENND2D, BNIP3, PPARG, MUC16, XPNPEP1, PAEP, EIF3B, MRGBP, SEMA3C, MAGEA3, C7, ADAM9, TIMM17B, TRIB1, NOL6

Down-regulated or lower (241):
CD200, HERC6, PUF60, ZNF423, SATB2, TP53, BTG2, SERPING1, GABARAPL2, PRCP, DEPP1, ATP6V1C1, DDIT4, SERPINB9, TCL1A, CD93, SELP, PTGIS, ACAA1, PAWR, COL2A1, BAMBI, KRT23, TFF3, UBXN7,
PHGDH, PGAM1, SERPINH1, MDM2, CCL8, TBC1D1, SFRP1, PMAIP1, MAN1A1, DDX60, SERINC5, LGR5, DEPTOR, TMEM14A, CDH1, TIMM22, PYCARD, PNRC1, EIF5A, COL9A3, PTGS2, LAPTM4B, TRAM1, ALDH1A3, AK1,
GJA1, HOXB6, SPINT2, CXCL3, HNMT, TNFSF10, NUPR1, TMT1A, IDO1, ACLY, TNFSF4, PROCR, SELE, IL17RB, CASP2, EHBP1L1, ISG15, VCAM1, RHOB, CARMIL1, PLPP1, TPST2, EFHD1, MGST3, PDGFRL,
C2CD5, RCAN1, SPTBN1, IFI6, PSMD4, COL15A1, ASRGL1, GDF15, IFIT3, XAF1, CAST, ENPP1, TFPI, LAP3, RPS4Y1, DSP, GLDC, CXCL11, NEK4, MX1, PLS3, DBN1, GMPR, DNMT3B, PIPOX,
CYB5R1, IFI35, PDLIM1, ELOVL2, PCK2, MFAP3L, SFRP4, MARCKS, RAB40B, TWIST1, STT3A, TRIM22, CA2, AKAP8L, STOM, TMEM59, THBS1, FAR2, FOXD1, ZBTB18, MX2, TGFBR3, TMEM230, SPATS2L, CLU,
GOLGA8A, PRKAR2B, AMDHD2, RUBCNL, PRR4, COMP, HEPH, CPPED1, TPK1, BPGM, SPARCL1, IFIT1, AK4, SQSTM1, CAPN2, ANKRD10, RBBP4, SLC35E3, CTNNB1, ZNF91, DLX2, OAT, CREBL2, SCD5, SERPINA5,
CX3CR1, CHIC2, TSPAN31, EIF2S3, NFE2L1, IRF7, OAS2, VSNL1, ENPP2, MICB, SCRG1, IFITM1, HOXB7, CCN2, EPYC, CXCL2, ZMAT3, GADD45G, EIF4G1, CRAT, DNAJA3, GSN, GMDS, ISG20, FST,
ERAP1, MINDY1, SLC12A2, TIAM1, MFAP5, PROM1, TPD52, LMNB1, SAMD9, HSPA2, CTSZ, ITFG1, TOX3, RSAD2, DNAJB4, XPO7, EREG, WSB1, SMC1A, CASP1, CD9, SELL, GADD45A, UCHL1, FRAT2,
IFI27, CLEC2B, ENPP4, ITGA6, COG5, KLHL21, TSC22D3, F2RL1, AGPS, RPS6KA5, CCPG1, FKBP1B, CCNG2, IL15, CDH3, RESF1, HSPA6, ERAP2, ACKR3, VPS35, APOBEC3G, NT5E, PLCD1, MAB21L2, HLA-E,
TRIB2, OASL, LGALS4, NCALD, DHRS7, PSMB9, MAP7, SERPINA3, MSX1, ATP9A, ERG, KLF6, SELENOP, OPHN1, EPCAM, HERC5

Gene set: Edaravone
